Gene list: Vcpwt Vcpt76A Breast Tumor GSE147636 1
Species: Homo sapiens
Database: Enrichr library RNAseq Automatic GEO Signatures Human
Study: GSE147636
Set type: genes differentially expressed between conditions of a GEO RNA-seq study

Up-regulated or higher (250):
PHLDA1, ANGPTL4, SLC37A2, SEMA3F, IGF2R, QSOX2, TNFAIP3, TFRC, GOLGA2, GFPT2, HSPA12A, RCSD1, DMTN, C2CD2L, RIPOR1, IL4R, RP11-231C18.3, NLRP10, ZNF696, F11R, TLE1, ENTPD7, SMN1, PIM3, IL17RA,
TRPV3, DES, F8A3, CD55, DENND1A, NRP2, HSPA6, IL1B, HSPA1A, ALDH1A3, SMOX, SEMA4B, AL109923.1, AREG, C1QTNF1, MYPN, TINAGL1, FGFRL1, AMPD3, RP11-351I24.3, ECE1, NAMPT, DHRS13, CCR3, CXCL3,
AP5B1, MAFG, BACH1, MMP14, PPP2R2C, CASP4, FOXA2, TOR4A, RCAN1, ABTB2, SPRY4, TBC1D4, EHD4, KDM5C, COL13A1, LAMC2, CSF3, SPTBN2, XXBAC-BPG246D15.9, SEMA7A, ARHGEF18, CNNM3, PAQR5, NACC2, NOG,
POLR1G, SBNO2, TMEM132A, IL6, SLC12A7, RP11-275F13.3, SUN2, CHRNA1, CPT1A, HBEGF, ADM2, PVR, MMP10, ATAD3B, TRIM25, ANTXR2, MFSD2A, P2RY2, CDCP1, KLF4, EVI2B, ADORA2A, HELZ2, FERMT3, LRRN4,
RCN3, SLC43A2, LAMB3, PLAT, RSAD2, GSTT2, CD82, NAMPTP1, RELT, DGKD, KCTD5, PLXNA1, IL24, KRT15, VHL, GMPPB, GGT5, ZP1, PEAR1, ISY1-RAB43, STAT3, N4BP3, IER3, HTR7, PLS1,
CCL20, CXCL2, PCDHGB7, GNE, AC129492.1, HMGCR, NOP14, LDLR, EPHA2, IER5, MICB, MAFK, HDC, G0S2, TRAF1, GOLGA2P10, SCARF1, CDKN1A, A4GALT, GCH1, IRAK2, PKMP2, PLAUR, SLC25A25, SLC7A2,
RP11-45M22.4, EPB41L4B, NUP210, IGFBP1, CYP26B1, BMAL2, KIFC3, SLCO4A1, WWC1, ARFGEF3, HSPA1B, SOCS3, CRLF1, TMEM51, PLIN3, PTPRF, CSF1, ICAM1, SLC25A22, THBD, NCEH1, CXCL8, KLHL5, MID1IP1, PGM2,
AL034550.1, LGR4, RP11-724O16.1, STC1, VEGFC, PKLR, GTPBP1, AC069368.3, PTX3, PANX1, HCAR2, PRDM8, AC004231.7, ABLIM2, TNFRSF10A, ARHGAP45, MYOZ2, LIF, HOXD1, P2RX5, SH2D3C, PPP1R15A, CYTH4, ITGB4, LACC1,
EHBP1L1, MMP12, ELF4, GAL, CSF2, ASPNAT, PLEKHG5, ARL2-SNX15, ACP7, TFPI2, HDAC5, MANSC1, PALM2AKAP2, AEN, RP11-756A22.7, APBB1IP, WNT7B, FGF5, MMP1, NR4A1, NFKB2, TP53TG5, RFX8, QSOX1, DOT1L,
CXCL1, IL1A, PLD6, VPS37C, CRADD, STARD4, VLDLR, NIPAL1, INCENP, LSR, KCNQ4, TIMM29, CARD11, ARAP1, DUSP5, CA9, TBC1D2, SLC2A6, PKN3, ITGA2, NOM1, CCN1, ESRRA, ATP5MF-PTCD1, MAFF

Down-regulated or lower (250):
EAPP IFT38 MLLT11 TMEM60 NPHP1 NIPSNAP3B PBX1 STX8 SRPX2 LRGUK TMEM45A RPS8P3 GNG11 CMC4 MAP3K1 ZNF204P C2orf68 AMY2B TCEAL4 CFAP70 ITIH4 IFT43 DPY19L2P1 HTRA3 PSG4
LPCAT2 PIR SPATA7 CCDC30 KRT14 APOA1 RPL34P33 EDIL3 JAZF1 CREB5 COA3 TNFRSF6B GUCY1B2 EXOG SUSD4 TSPAN2 BICC1 CYP2E1 CDON PLAAT4 LRRC17 PRSS33 CALHM3 HOXC4 CD8A
LGALS3 RPL29P24 TUBA1A CDRT4 HRK MT-ND6 ASIC1 LGR6 RPL7P5 ILDR2 RPL23AP7 SEPTIN4 NXF3 TET1 MTND5P10 LRRC75A C12orf76 PLCB4 LSP1 NREP ARID5B RP11-296A18.5 MFAP5 KRT17 DMKN
MTRNR2L6 BIRC7 CDH17 GALNT10 MGST3 DECR1 ALDH1L2 MROH8 TOGARAM2 NPC2 RPS7P6 S100A13 RP13-512J5.1 AQP1 SYT8 RP11-307I14.2 HTRA1 FAM229B IL20RB FABP3 EFNB3 CRISPLD2 P2RX6 DHX57 RTN4RL1
DPYSL2 HHIP CENPS RP11-572P18.1 BMP4 SUGCT SELENOW PEX11B SYT17 SSC5D SCG2 TSC22D3 LRRK2 SYT1 FAM217B PMEPA1 PAIP2B NUPR1 CNBD2 MED11 THUMPD2 COXFA4 SSPN GSN PSMB9
MEIS3 SHISA2 COLQ RP11-347C18.1 TGFBI TLR5 IAH1 SPTLC3 RIMS2 PROS1 CD79B RP4-777O23.3 GLI2 SCN2A GS1-259H13.13 FOLR1 UBL3 CCNB1IP1 SLC46A3 CNPY4 OSR1 H2BC12 GUSBP1 IP6K3 OLFML2A
TTC9 CCN3 RP11-298I3.5 LRRC15 MMP11 AC104076.2 ABC7-42404400C24.1 SHLD2P1 TSPAN6 ACTG2 ACOT13 CAMK4 IQCN RPL7P11 CPT1C CFAP68 DAAM2 TAGLN RPL23AP82 PSG5 C4BPB VIL1 EFHC1 UNC5B RBMS3
ELOB ICA1 GSTA4 SERPINF1 RPSA2 SYTL2 LMCD1 PCDH9 ARHGEF37 HSD17B8 SOX4 PPIAP22 DNAJC15 AGBL2 RPL10P1 TMEM178A HSPB8 NFIA CBX5 COPZ2 MAP1LC3C PADI1 RP11-295K3.1 SLC26A2 PODNL1
MIA S100A2 GLIPR2 DUXAP9 PLXNC1 EPHB3 FOXS1 PLPP4 MAP1A HSD17B3 IFI27L2 NUTM2B CGB8 SERTAD4 NRSN1 PTN FLVCR2 ARK2C VWDE FKBP3 OPN3 KRT16 GPNMB DBP GSTM2
SAYSD1 CMKLR1 RHOJ ATRAID AC110615.1 RARRES2 RP11-109P14.8 TRIB2 SULT1A4 STK31 ZFP90 NIPSNAP2 ABLIM1 NDUFA12 NOD1 NAALADL2 PCNX2 BLVRA CSRNP3 CTC-429P9.4 AC010970.2 NNMT BTBD16 ISLR KAT14
